# BRD-K41240505_5-(furan-2-yl)-7-(4-(furan-3-ylmethyl)piperazin-1-yl)-2-(p-tolyl)pyrazolo[1,5-a]pyrimidine KUC106904N_PC3_6.0_h_10.0_um

Organism: Homo sapiens
Source: Harmonizome dataset LINCS L1000 CMAP Signatures of Differentially Expressed Genes for Small Molecules
Set type: small molecule perturbation
Association: gene-small molecule associations by differential expression of gene following small molecule perturbation
Measurement: gene expression by L1000 assay

Increased expression (8):
ENC1, LMO3, S100A8, LIMCH1, PDZK1IP1, S100A9, EXT1, HOPX

Decreased expression (7):
- 1060P11.3
- PENK (proenkephalin)
- RBP1 (retinol binding protein 1)
- RPS11 (ribosomal protein S11)
- SRPX (sushi repeat containing protein X-linked)
- TFAP2B (transcription factor AP-2 beta)
- TOB1 (transducer of ERBB2, 1)
